# CABIN1

Organism: Homo sapiens
Source: CM4AI KOLF21J CRISPRi Gene Perturbation Atlas, Harmonizome

Up-regulated genes (302):
ABLIM1, ABRA, ACER1, ACKR1, ACP7, ADGRA1, ADGRG7, ADNP, AFM, AHNAK, AK3, AMBP, AMD1, AMH, AMY1A, ANGPTL6, ANKRD40CL, ANO2, ANO5, AP2S1, APOBEC3H, APOL6, AQP10, AQP9, AREL1,
ARID4B, ARMC10, ARMH2, ATCAY, ATOH8, ATP6V1A, B3GNT6, BHLHA9, BLID, BOLA2, BPIFC, BST2, BTBD16, BTG1, C16orf82, C1orf232, C1orf87, C2orf80, C9, CALR3, CAMP, CAMSAP2, CAPN14, CBY2, CCDC50,
CCR1, CDC20B, CDHR4, CDKN1B, CEACAM21, CELA1, CEP290, CEP295NL, CEP57, CFHR2, CFHR5, CHRFAM7A, CHRM1, CHRNA1, CHRNB3, CIDEC, CIMIP3, CLDN22, CNMD, CNTNAP5, COL4A3, CPHXL, CPLX3, CPSF3, CRH,
CRYBA1, CRYBB2, CRYM, CTXND1, CUX2, DAB2, DAPK3, DMRTC1, DNAJC6, DNASE1L2, DPP10, DYNLT4, ENPP6, ENPP7, EPHB2, ERMN, EXOC3L4, EYA4, F9, FAM228A, FAM241B, FIMP1, FKBP8, FMOD, FOXP2,
FPR3, FRG2C, GAD2, GALNT7, GIPC3, GJA9, GJB4, GLP2R, GOLGA8N, GPR132, GPR55, GRAP, GRAPL, GRB10, GREM1, GRIA4, H1-10, H2BC3, H3C3, HBA1, HEATR4, HES6, HHATL, HLA-DPB1, HSP90B1,
HTR6, HYAL4, IGF2BP3, IRAG2, IRX5, ITGAM, ITIH6, KCNS1, KHDC1L, KIAA0825, KIF2B, KIF4B, KL, KRABD4, KRT3, KRT81, LAMB3, LAMB4, LAMTOR1, LEFTY2, LEMD3, LOC102724877, LOC124900467, LOC124902436, LPA,
LRRC25, LRRC38, LRRN4, LTA, LTBP2, MAGEA2, MAGEB1, MAGEB2, MAP3K2, MARCHF1, MC5R, MEGF11, MEX3C, MFSD12, MFSD6, MGAT4C, MORN5, MR1, MTF1, MTNR1A, MYL4, MYOM2, NAA11, NBPF1, NCKAP1L,
NCOR2, NEXMIF, NIM1K, NOL4, NPPA, NPY2R, NQO2, NTSR2, NXPH1, OGDH, OLAH, OOSP4B, OPTN, OR10A4, OR51B5, OR51M1, OR52H1, OR8H1, OTOF, P2RY13, PALMD, PATE2, PCDH11X, PCDH18, PCDHA7,
PCDHGA4, PCDHGB5, PCSK5, PEAK3, PELI3, PGM3, PHOX2A, PIK3CA, PLA2G5, PLCB4, PLPP4, PNLIP, POU3F2, POU4F1, PRSS37, PTGIR, RAB11FIP4, RANBP3L, RASA2, RASAL3, RIPOR3, RNASEH2A, RNF183, RRAD, RRP9,
SAMD5, SCN1A, SEMA5A, SEPTIN1, SERPINB5, SERPINC1, SERPINF1, SH2D1B, SHISA7, SIL1, SIM1, SLAMF1, SLC1A1, SLC25A6, SLC26A8, SLC35G5, SLC4A4, SLX1B, SMLR1, SMPD1, SNIP1, SPATA31G1, SPDYE3, SPINK2, SPOCK1,
SST, SSTR1, STX11, SUFU, SULT1A4, SULT2A1, SYP, TAS1R1, TAS2R50, TBC1D3B, TBXT, TCF21, TECRL, TEKT5, TENT5D, TEPSIN, TESK2, TFAP2A, TFAP2B, TIMD4, TLR8, TMEM52B, TMEM65, TOX3, TPM4,
TRH, TSHZ3, TTC9B, TUBB8B, TYRP1, UCN, UGT2B17, UGT2B4, UMPS, UPF2, VPS53, VSIG10L2, WDPCP, WFDC13, WFDC6, WNT11, YIPF3, YWHAZ, ZAP70, ZC3H11C, ZC3H11D, ZNF140, ZNF503, ZNF516, ZNF534,
ZNF648, ZNF653
